Gene set: Ferulic acid_HS-578T
Species: Homo sapiens
Database: Harmonizome dataset Tahoe Therapeutics Tahoe 100M Perturbation Atlas
Description: Ferulic acid perturbation in HS-578T cell line (Tahoe Therapeutics)
Set type: drug perturbation
Association: gene-drug perturbation associations by differential expression of gene following drug perturbation
Measurement: gene expression by RNA-seq

Increased expression (100):
COL6A3, FN1, NDRG1, MYH9, IGFBP3, VEGFA, PLEC, PABPC1, CADM1, EEF2, TRIO, BHLHE40, COL5A1, TPM4, SPOCK1, FLNA, ITGA5, CALR, CDH13, ANKRD11, ZC3HAV1, EGR1, MACF1, APP, ATP13A3,
TNIP1, KCNMA1, CAMTA1, COL7A1, ZFAND3, UBR5, SLC39A14, MRTFA, RBMS3, ADAM17, SEC61A1, GRB10, PPP1R15A, TFG, ANXA2, MED15, LPP, TMSB10, UAP1, GSK3B, RIGI, TMED9, ACTN4, ANXA5, STC2,
GARS1, CLIC4, HSPA9, HNRNPA1, NAV2, TIMP3, MAP2K1, MAP4K4, LOC112694756, ADAMTS6, ROBO1, NCOR2, RERE, LUC7L2, ACTN1, PFKFB4, P4HB, AHDC1, DDIT4, LOXL2, EHD2, LENG8, HERPUD1, GFPT1, SEC31A,
YBX1, EXT1, COG5, SERPINE1, CSNK1A1, SLC2A1, PTTG1IP, SPTBN1, FOXJ3, RAD23B, SPAG9, GNAI3, JUN, KHDRBS1, PARD3, PTPRF, PDIA3, PLOD1, PTPRJ, RBFOX2, TRAM2, HIF1A, RABGEF1, RHEB, NT5DC3

Decreased expression (100):
GAPDH ITGA2 VIM NKAIN3 HMGA2 PLOD2 CD44 MT2A WWTR1 ZBTB20 PSD3 LDHA STC1 RPS2 NPM1 ASPH COL1A2 IGFBP7 STAT1 GLIS3 SLC4A7 PARP14 ERRFI1 TMF1 AHNAK
PPFIBP1 HAS2 LIMS1 LTBP1 GOLGB1 IER3 ERC2 ST3GAL1 TPT1 TRPS1 HSP90AB1 DCBLD2 GFPT2 SGIP1 ALCAM ZBTB38 RPL7 ECE1 IL6ST MAP1B FTL MT1X UBC TFPI ABI3BP
TIMP1 MBD5 MARCKS SAMD9 COL3A1 SIPA1L1 NF1 DUSP6 SQSTM1 OXR1 VMP1 PDE4D AGO3 BIRC2 SKAP2 SPIDR STK38L DPYSL3 TRPC1 SEMA3C ANTXR2 MX2 IFI16 FAM114A1 OSMR
EIF4G3 TAX1BP1 CLU TGFBI RAI14 PPP2R3A H1-4 PHLDA1 NRP1 NR3C1 ARHGAP22 FAM107B AHR XPO1 CENPF LEPROT MAN1A1 RBM25 BBS9 ANGPTL4 KIF2A DST DSTN UBAP2 SNX14
